Organism: Homo sapiens
Source: Enrichr library LINCS L1000 Chem Pert
Set type: genes differentially expressed after treatment with a drug or compound
Resource: https://clue.io/

Up-regulated or higher (144):
SAP18, G6PD, POLG2, TXNL4B, CAB39, SCD, CCNA1, ANO10, ORMDL2, SCG2, MXI1, ARL3, CAPZB, RCAN2, IDI1, CLDND1, TUBB2B, MSMO1, ME1, CDKN1A, CPD, ACSL1, FOSB, ENAH, NAT8,
STAT1, ZMYM2, ABCG1, ACSL3, NDRG1, SNX2, STXBP1, H1-2, TIPARP, MFSD1, MAP1LC3B, NEU1, CTSA, SCML1, QPCT, ARL4C, NPC1, MSRB1, HSPB8, SERINC5, IFIT1, LAMP2, RAB31, TPP1, GET1,
EPB41L3, ATP6AP2, COL21A1, CHST15, SLC17A3, MAN2B1, SERPINE2, INSIG1, ASMTL, PBXIP1, ATOX1, PCMT1, GPR137B, FXYD2, STC1, WFDC2, DMXL2, CLIC4, VAT1, LGMN, AAMDC, TCTA, DNAJB1, EFNB2, SC5D,
CHST12, CD9, TPD52, FOXO4, HMOX1, SIX1, SYT1, ARHGAP29, UBL3, PRAF2, FOLR1, CITED2, ALDOC, ATP6V0C, MLEC, JARID2, LIPA, CYFIP2, RHOB, HLA-DQA1, CALM1, TUBB2A, FADS1, RABAC1, TAC1,
MICB, SSBP2, ACLY, HSPA1A, PRUNE2, NEDD8, WASHC4, SULT1C2, DLD, ID2, RUNX3, RAP1GAP, CHCHD7, POPDC3, SMPDL3A, MAF, ATP6V1D, MAN1A1, ISG15, IFI27, CYB5A, SLC3A1, DUSP10, PIN1, RHOA,
FAM117A, H4C8, WIPI1, CAP1, FHL1, DEGS1, AMACR, SEPHS2, COXFA4L2, FOS, PRDX2, PLA2G15, YPEL5, ATP2B1, GDE1, ABCG2, IFI6, GRN, DEFB1

Down-regulated or lower (166):
ANP32B, APOBEC3B, ASPM, ASPN, AUTS2, BIRC5, BUB1, C1orf116, C3, CAVIN1, CCNA2, CCNB2, CCND2, CDC20, CDC45, CDCA8, CDK1, CDT1, CENPA, CENPF, CHEK2, CHIC2, CILP, CKS1B, COL4A2,
COL5A2, CXCL14, CXCL8, CYBRD1, DCN, DCTD, DEK, DKK1, DLGAP5, DNAJC9, DPYSL3, DST, DTL, ECT2, EFEMP1, EIF5, EPCAM, ESRP1, F3, FANCI, FBLN1, FEN1, FOSL1, FOXM1, FST,
GABRP, GALNT3, GINS1, GINS2, GPRC5A, GTSE1, H2BC8, HDDC2, HDGFL3, HMGB2, HMMR, HOPX, HOXB7, HPGD, HSPD1, ID1, IFI16, IGFBP7, IGHM, IGL, IGLV2-23, INAVA, IRAK1, ITGB4, JADE2,
JCHAIN, KIF11, KIF14, KIF15, KIF18B, KIF20A, KIF4A, KLK10, KLK11, KRT19, LAMP5, LMNB1, LUM, MAD2L1, MAFF, MALL, MANSC1, MAPK13, MCM2, MCM4, MCM5, MCM6, MCM7, MKI67, MRPS16,
MSLN, MT1M, MYC, NCAPG, NDC80, NEK2, NES, NFKB1, NIBAN1, NSD2, PBK, PCLAF, PCNA, PDGFC, PDGFRA, PHIP, PLEKHJ1, PLK1, POLE2, PRC1, PSPH, PTX3, RAB25, RIN2, RRM1,
RRM2, SCUBE2, SDC1, SERPINA3, SFRP1, SLC16A1, SLC35F2, SLC43A3, SLC5A6, SMAGP, SMC4, SNRPB, SOX4, SPARC, SPARCL1, SPRY2, ST7, SUV39H1, SYNCRIP, TFDP1, THBS2, TIMM9, TLCD3A, TM4SF1, TM4SF4,
TMF1, TOP2A, TP53, TPX2, TRIM29, TRIP13, TSPAN8, TTK, TYMS, USP1, WEE1, XBP1, YKT6, ZFP36L2, ZNF532, ZWINT

Gene list: LJP009 HCC515 24H-vorinostat-10
